Organism: Homo sapiens
Source: Enrichr library LINCS L1000 Chem Pert
Set type: genes differentially expressed after treatment with a drug or compound
Resource: https://clue.io/

Up-regulated or higher (3):
ATG9A, CREB3L1, TIMM9

Down-regulated or lower (8):
BMP8A, CLN8, ASS1, CEP72, ATXN2L, DTX2, AP3S2, ANK3

Gene set: CPC001 PC3 24H-ag 825-10.0
